MGS286 C2c12 myoblast overexpression miR22 v control GSE26764
Homo sapiens, Enrichr library SysMyo Muscle Gene Sets

Study: GSE26764
Set type: genes differentially expressed in disease samples or models against controls
Resource: http://sys-myo.rhcloud.com/

Down-regulated or lower (300):
GTF3C6, POLR2M, ARL10, PBK, FBXO8, RNF38, SLBP, STMN2, SNHG5, FANCI, TEX30, POM121, H2AC21, HDDC2, STX2, TOMM6, 6430548M08RIK, GNAI3, SNORA70, GM10343, MRGPRA9, MAP4K2, GBP4, HAT1, TFDP1,
MTBP, JARID2, MINDY2, PRR11, NETO2, MEIS2, SLC43A3, PPP2R5D, CPPED1, D030056L22RIK, RNF111, TDP2, EI24, DPYSL2, PALS2, KCTD15, BRMS1L, H4C6, ZFYVE9, TRIM44, JOSD2, SEPTIN10, LRRC40, WDR82, PGRMC2,
ORAI3, PTPN11, HTT, PRCP, RPA2, FASTK, CHMP1B, VPS4A, AU018091, NRN1, PPP4R1, TIMM44, 2810417H13RIK, APOOL, MOB3A, SRD5A1, FBXL19, ZCCHC24, SNORD61, OLR1, GM6749, DYNC2I2, TOMM22, WWTR1, A930004D18RIK,
PDSS1, UBN1, AK010878, HIRA, RYK, ORMDL1, SLC30A4, H2AC20, EIF1AD, PLEKHA1, NUDT16L1, BC018507, AP1AR, PHLPP2, H2AC11, H2AC4, DNAAF10, GJC1, SRP9, PMM2, H2-T22, LYPD6, SPTY2D1, E2F4, H4C3,
LSM2, UTP15, MYCBP, CCNE1, CENPI, PRPF38A, SLC75A1, H6PD, CENPL, TMA7, TRIP13, PARVB, NXPE3, CEP120, CDC6, MMS22L, OLFR800, UHRF1, CHEK1, MAST2, HSDL1, MINPP1, SNORD68, H2BP2, SAE1,
ACSF2, AP1S2, SERPINB9, RACGAP1, ANKRD52, PGM2L1, CPNE8, ZNRF2, CEP55, RAD51C, H2BC9, ITGB3, MYO5A, PLEKHA2, UBE2D1, PRKAR2A, GATM, ABR, SNX6, ABCF1, CENPU, GBP8, NFS1, GM4997, TONSL,
HELLS, DGKZ, DNAJC7, DPY30, USP38, DESI2, HMGCR, GM6682, C2CD2, BRIP1, PAN2, STXBP4, GM7285, GM6177, CYRIB, SLC25A16, OIP5, YAF2, YARS1, AP3M1, KIRREL3, YWHAE, CMC2, INIP, INTS8,
MCM5, ERCC6L, NXT2, VMA12, PURB, GDPD1, MSL2, FAM111A, WARS1, MEST, PIGQ, COX15, CDCA7, AKT3, SAP18, NBL1, KRT80, MND1, STK11IP, SMARCD1, KDELR3, H2BC3, RPS6KB2, C2CD2L, GMCL1,
H4C2, ST3GAL5, MRPL51, MIR692-1, SSR2, NCAPG2, CITED1, MGAT4B, SPC25, NUP205, ADAM17, ANKRD13A, FGF2, ANP32E, MRE11, SNORD57, GM7809, MTMR14, TRNAU1AP, RFC3, TFAM, KIF22, CDK6, HIF1AN, SGK3,
ZMIZ2, RPS19BP1, CABLES2, PAK1IP1, TSPAN5, TNKS2, MKNK2, LRR1, AGPAT5, RTN3, RAD54L, GM7730, POLA1, KPNA1, MAPRE1, LYRM4, UMPS, USP49, BARD1, SKA3, ISY1, H3-3B, OTUD4, CDCA3, 0610037L13RIK,
LNP, HAUS8, ITPRIPL2, ALOX5, STK17B, RAD9A, SLC36A4, RFC1, RPL14, MED11, RNASEH2B, KIF15, DNAJC21, TRAM1L1, GOLT1B, PRIM1, TCEA1, MBNL3, MIR18A, GRK5, GATC, PTDSS1, SNORA21, MYO19, WDR4,
GOLGA1, H1-5, UBE4B, CAMKMT, RAB35, SNORD42A, HIST2H3C2, GM5446, HMGCS1, MIR19A, MAPK14, KCNK5, GM2666, TCF19, FBXO48, USP37, CLDN25, ZEB1, BDKRB1, XTBD1, AHSA2P, BC052040, GK5, ORC1, LIMK1
